CRCGN012_HEPG2_24H:I09
Homo sapiens, Harmonizome dataset Carcinogenome Chemical Perturbation Carcinogenicity Signatures

(3s,16r,17s)-17-acetyl-3-hydroxy-10,13-dimethyl-2,3,4,7,8,9,10,11,12,13,14,15,16,17-tetradecahydro-1h-cyclopenta[a]phenanthrene-16-carbonitrile 5.27 um perturbation at 24 h in HEPG2 (Carcinogenome)

Set type: small molecule perturbation
Association: gene-small molecule perturbation associations by differential expression of gene following small molecule perturbation
Measurement: gene expression by L1000 assay

Increased expression (41):
UBQLN2, LCN2, MLLT11, E2F2, P4HTM, GPER1, PRKCH, GSTZ1, NUDT9, CCDC92, PHKG2, INPP4B, HERC6, CIAO3, CCNF, EPHB2, EGF, KCNK1, CEBPZ, AGL, MAGEH1, CHEK2, EDN1, PWP2, PFKL,
SLC75A1, SOCS2, PCDHB11, TCIM, GATD3, IKZF1, IKBKE, CENPS-CORT, CHMP6, ABCC5, WDR7, CTDP1, RPL39L, COL5A1, SDHAF1, MXRA8

Decreased expression (38):
- TRIB3 (tribbles pseudokinase 3)
- IARS2 (isoleucyl-tRNA synthetase 2, mitochondrial)
- VAT1 (vesicle amine transport 1)
- DNAJA3 (DnaJ heat shock protein family (Hsp40) member A3)
- ITFG1 (integrin alpha FG-GAP repeat containing 1)
- ADI1 (acireductone dioxygenase 1)
- DHRS7 (dehydrogenase/reductase 7)
- C2CD5 (C2 calcium dependent domain containing 5)
- CCNB1 (cyclin B1)
- ZNF586 (zinc finger protein 586)
- HSD17B11 (hydroxysteroid 17-beta dehydrogenase 11)
- ST6GALNAC2 (ST6 N-acetylgalactosaminide alpha-2,6-sialyltransferase 2)
- NGRN (neugrin, neurite outgrowth associated)
- RPS5 (ribosomal protein S5)
- KDM3A (lysine demethylase 3A)
- SLC7A5 (solute carrier family 7 member 5)
- NCK1 (NCK adaptor protein 1)
- TIMM9 (translocase of inner mitochondrial membrane 9)
- VDAC1 (voltage dependent anion channel 1)
- PEG10 (paternally expressed 10)
- TARBP1 (tRNA guanosine 2 -O-methyltransferase TARBP1)
- WASHC4 (WASH complex subunit 4)
- CDC20 (cell division cycle 20)
- MAPK13 (mitogen-activated protein kinase 13)
- PLA1A (phospholipase A1 member A)
- ALDH7A1 (aldehyde dehydrogenase 7 family member A1)
- MVP (major vault protein)
- HLA-DMA (major histocompatibility complex, class II, DM alpha)
- TLE1 (TLE family member 1, transcriptional corepressor)
- TLCD3A (TLC domain containing 3A)
- ZNF638 (zinc finger protein 638)
- PNPLA3 (patatin like domain 3, 1-acylglycerol-3-phosphate O-acyltransferase)
- MTIF2 (mitochondrial translational initiation factor 2)
- LSM6 (LSM6 homolog, U6 small nuclear RNA and mRNA degradation associated)
- ITGB1BP1 (integrin subunit beta 1 binding protein 1)
- FAT1 (FAT atypical cadherin 1)
- AFTPH (aftiphilin)
- FBXO7 (F-box protein 7)
